LJP005 MDAMB231 3H-SU-11274-10
Homo sapiens, Enrichr library LINCS L1000 Chem Pert

Set type: genes differentially expressed after treatment with a drug or compound
Resource: https://clue.io/

Up-regulated or higher (32):
AKR1B10 ASPH CDKN1B CHI3L1 CRLF1 CST6 DMBT1 DSG1 EIF1AX FABP5 FAS FLG GSTT1 HAPLN1 HERPUD1 IL32 ITM2A KRT1 LITAF LYN MPO PIK3R1 PLPP2 RPL37A SCNN1B
SERINC3 SKIC8 SYNM TFPI TFRC TMEM100 TSC22D3

Down-regulated or lower (31):
ADRB2, CCN2, CEACAM6, COL1A1, DCN, E2F2, ENPP2, FOS, GEM, HES1, IL13RA2, LTF, MAP7, NCAM1, NEFL, PDLIM5, PNMA2, PPP3CA, RHOB, RRM2, RTN1, SLC1A1, SNAP25, SOX11, STMN2,
SYT1, TARP, TBC1D9, TCN1, TMEM176B, YTHDF1
